Organism: Homo sapiens
Source: Harmonizome dataset NIBR DRUG-seq U2OS MoA Box Gene Expression Profiles
Set type: drug perturbation
Association: gene-drug perturbation associations by differential expression of gene following drug perturbation
Measurement: gene expression by RNA-seq

Increased expression (1):
RHOG

Decreased expression (1):
FANCG

Gene list: AD-09-TD34_1uM
Dose=1uM, (3R,5S)-N3-Cyclopropyl-N5-((R)-1-ethoxy-4-methylpentan-2-yl)-N3-(5-isopropyl-4-methoxypyridin-2-yl)piperidine-3,5-dicarboxamide, Renin Inhibitors targeting REN (Novartis, 25143367)
Link: https://pubchem.ncbi.nlm.nih.gov/compound/25143367
